Gene list: JUP
Species: Homo sapiens
Database: Enrichr library LINCS L1000 CRISPR KO Consensus Sigs
Set type: genes differentially expressed after knockdown, knockout, mutation or overexpression of the named gene
Resource: https://maayanlab.cloud/sigcom-lincs/#/Download

Up-regulated or higher (246):
HSPB8, MUC4, TPD52, GSK3B, CHI3L1, PRPF3, AMOTL2, NEDD9, ADAMTS1, ZNF410, CXCL13, WTAP, CAMSAP2, YTHDC1, FOXJ3, TXNIP, COCH, BMP2, TFRC, CLCA4, SST, KRT17, HES1, SFTPA2, EXT1,
CCNB1, TM4SF1, BLCAP, DDX3X, CLIC5, ACBD3, MMP7, VAV3, EMP1, RIPK4, PLEKHB2, PLK1, COL11A1, SRSF5, TOX3, RAB11FIP1, BTBD3, PPP2CA, BIRC5, CIAO3, SON, RIT1, ARID4B, SLC26A2, PIK3CA,
CADM1, DLG1, FOSL1, CYP1B1, GPRC5A, CSRP2, RCAN1, FASTKD5, KRT18, RND3, HOXA5, CCNL1, KDM5B, MREG, TOP2A, HERPUD1, KRT16, AIM2, CPM, GSTM3, DSP, GPX3, MAP3K9, KHDC4, SLC20A1,
CTNND1, NXF1, GPC3, ATF3, FA2H, P2RY14, CD55, SPON1, GOLGA4, CDA, VPS37B, EPCAM, GJA1, CASP10, LIMCH1, TENM1, RBM47, NPC2, GTF2B, CHD7, TUFT1, LCN2, ZNF331, FAM107A, DMXL2,
NGDN, EFNB2, GADD45B, DNAJB2, F3, TBC1D9, SFTPB, ME1, INAVA, KAT6A, FOSB, OSR2, CCN2, MBP, TDG, RNF6, LUM, COL7A1, CRYAB, TSC22D2, IGF2BP3, UBE2C, NEU1, ZNF468, CDC42,
ATP2B1, YTHDF3, SLC19A2, RYBP, PUF60, KRT8, COL9A3, TRIB1, TRAPPC3, ZNF165, KIF20A, GOLT1B, VDR, ACSL1, TENM3, FOS, ZC2HC1A, PCK1, ATP6V1D, STK26, NFYA, ZNF432, SIK1, SDC2, SLC26A3,
ANKRD10, CDC20, ASAH1, SLC38A1, AGR2, ALOX5, CCNB2, DYRK1A, PPIC, RGS2, CTTN, GCNT3, BRD2, GABPB1, TBX2, ITGAV, BASP1, IFRD1, UPP1, ZNF148, ARCN1, CRYBG1, TSC22D3, OXSR1, TXNRD1,
FRS2, RLF, MMP1, PLEKHF2, PLCE1, ZFP36, KDM5A, KCNJ15, MALT1, AGO3, ARHGEF3, KLF5, CCN1, TMEM45A, FZD5, LGALS2, WIPF2, S100A2, FLRT3, EDN1, SC5D, APOBEC3A, GPNMB, SIDT2, CDKN2AIP,
ACSL3, MCL1, PEG10, ID3, KMT5B, AKAP8, MET, NVL, TNFRSF12A, RRS1, EZR, KCTD5, KCNK1, PPM1D, EIF5, ARG2, BTG1, KIAA0232, PVALB, CA4, FZD6, ARL14, TLR4, EIF2AK3, NDRG1,
SOSTDC1, KRT10, QPCT, CASP3, KBTBD2, CDC42SE1, FOXO1, CCL20, COL2A1, FOSL2, PLA2G4A, ACAA1, ING3, COL4A3, SSBP2, KLF9, NR1D2, SLC7A7, CDKN2C, SECISBP2L, SCG5

Down-regulated or lower (247):
F2R, THG1L, ADIRF, MUC5B, EIF3G, ACD, GRHPR, OLA1, SDS, OLFM1, ETNPPL, FAXDC2, FOXG1, SYT1, LRRC20, DGLUCY, APOD, NTRK2, SLC12A2, CPOX, KCNMB1, NRN1, TRIB2, TMEM123, ANPEP,
ARG1, IFRD2, SLC27A2, AHCY, FHL1, TYROBP, ARL4C, TPM2, IRAK1, PABPC4, LY6E, CD8A, IFITM1, RBM3, CST3, DDN, EEF1B2, LAMP5, DEPP1, LIG1, PADI2, LTF, SLC43A3, GZMK, FAHD2A,
HCLS1, FMO3, AK4, SLN, NADK, TNNT1, KHK, NSMF, IKBKE, TRIP6, DES, CXCL12, SCARB1, NR2F2, KDM5D, ADCY3, PDE4B, PHLDA1, TST, SNX11, TCN1, CAVIN3, CD3E, VSNL1, SLC43A1,
SRPX, C1QBP, HBB, IFITM2, GAMT, AGTR1, CCNG1, C2CD5, EEF1A2, PCK2, THBS4, PFAS, BAD, RNF130, MYBBP1A, SPR, RPS4Y1, NPRL2, CARD8, VCAM1, RPL26, ISYNA1, RPL29, EIF1AY, DPYSL3,
MRPL24, F12, NOL3, DNAJA3, GPX1, SSX2IP, IGFBP2, CD93, PCLAF, PRDX2, PPA2, ICAM2, FEZ1, MEIS1, TESC, SIGMAR1, MAOB, NDUFV2, CORO1A, DOK5, CLIC4, CLUH, SERPINB2, STEAP3, DHTKD1,
KRT5, BID, FN1, ADH5, MXRA7, SNAP25, GSTK1, VWF, MPST, NKG7, PTGIS, RFTN1, USP11, SLC25A11, SERPINF1, JAG2, NDRG2, CFD, CAST, CNN1, MGST2, CRK, FGF13, GPI, ADCY1,
MYBPC1, CCL5, ITGB3BP, FAM216A, GREM1, PRF1, PSAT1, RFC2, SLC27A5, E2F2, TSPYL5, HPX, EIF5A, P4HB, MAMLD1, TYMS, TMEM14A, MYCBP, A2M, AKR7A3, MRPS18B, MBOAT7, CCDC85B, GAPDH, SCCPDH,
PCCB, IFITM3, GALNT6, MCOLN1, GYPC, INHBB, SIRT3, BGN, NPM3, STAR, PYCR1, SLC1A4, RUVBL1, FH, PLSCR3, RIDA, CBS, SSR4, F8, HSD17B6, CD8B, NPEPL1, IMPDH2, MTHFD1, CYBA,
ALCAM, SNCA, GATM, PCYOX1L, FSTL1, SFRP1, LRP8, RNH1, MYL6B, AKAP12, EIF4EBP1, ANXA1, NRGN, UGT2B15, OGFOD3, DMD, ITIH3, CX3CR1, DIPK1A, ITGA6, ALOX5AP, CCDC28B, KIT, PDE4A, ALDH1B1,
TFPI, PIGB, LGALS1, ASMTL, ACAT1, TBXA2R, FKBP11, MAPK13, GSTA1, HPRT1, TIMP1, PIP, KLRK1, FAM162A, CENPE, ISG15, MYH11, NPY1R, ITIH1, WAS, PLN, MCM6
